ATG13
Homo sapiens, CM4AI KOLF21J CRISPRi Gene Perturbation Atlas, Harmonizome

Up-regulated genes (277):
ZNF428, MEOX2, CCDC43, APBB1IP, PSCA, TLDC2, EPHA10, SAMD15, ZNF865, CD34, GABRD, CTDSPL, LYSMD3, PAPOLB, APOB, SDR16C5, NUDT11, BCHE, UCP3, SOHLH1, ULBP3, INTS6L, NHLH1, PLA2G10, H2BC14,
CPN1, MSC, NUP107, MYH14, OR9H1, NTRK1, PRR36, TSSK4, SLC7A4, CRLF2, MLN, SMPDL3A, HCST, C5AR1, SLC22A24, CRIP2, RTL5, TDO2, SFTPB, F10, FGF18, MTMR6, SAP25, ABCB1, MKKS,
TP53I3, C12orf75, EPX, PER3, ZFP30, SLC16A3, ADGRF3, SLC71A1, CDC42BPG, EHBP1L1, CPB2, ALS2CL, VTCN1, ALDH3B1, SUN1, IFNE, C1orf56, IBSP, PTGDR2, UTP23, CNR2, FIZ1, CHRNG, H4C2, RAPGEFL1,
ZNF233, NDUFA7, PRDM1, ENPP2, MSTO1, MAEL, IER5L, CYP27B1, PRSS50, KIFC2, GCKR, JPH2, VSTM2A, PDILT, RASL10A, ZNF441, ERICH6B, FAM186A, SMC3, CACTIN, ZNF132, HAVCR1, SMIM31, CH25H, AHR,
TPH1, CCDC186, FGF16, TGM1, CAPS, LMNTD2, BOLA2, TTC36, IL1R1, FAM234A, SLC12A7, LARS2, SLC16A8, AMBRA1, SPX, WDR74, MYMK, BTG4, LDLRAD2, CLEC20A, MYLK2, RAB14, EDC4, LOC124903233, XCL1,
ERVFRD-1, OTOGL, MCAM, ERN2, TNFRSF11B, GPATCH1, CPA2, TTR, APOL1, BBS10, DNAAF3, MARCHF5, DNAJC5G, HAL, TEX53, ADH1B, SPOCK1, ATP6V1G1, ARSI, KNG1, RPL19, GTF2A1L, ABCB11, CST6, TSNAXIP1,
ZNF217, TZMP1, CLRN1, HMGA1, C12orf42, RASGRP3, CFAP100, SOST, GPR150, PPP2R2D, ITFG2, HPR, NAB2, LYSET, EFCAB5, GPNMB, EPCIP, ITGAD, IL6, DSG3, FN3K, CEBPA, MUTYH, HAS1, NWD2,
DRD3, ATAD3C, ELOVL1, ADCY4, FYB2, TMEM204, PLPP4, ASB9, GGT1, LAT, BHLHA9, REN, ANGPTL6, SLC26A11, PKDREJ, LRRC72, HTR3E, LGALS14, TXLNA, SEMG1, C2orf80, NRN1L, GATA4, MYOT, ABCC1,
PAPSS1, MPND, CD99, MS4A4A, H4C1, IRX1, JSRP1, ALPK1, LCN2, MMP9, NSUN2, MBOAT7, DNA2, AFTPH, PSKH2, SLC17A8, BMP8A, FERRY3, TPD52L1, WDR4, EBF3, ZBED6, ERFE, UPK3B, CAPN14,
SLC12A3, H3C14, RNF157, IGSF8, TERB1, OXSM, DPP8, PKD2L1, UBE2L5, MYBPC1, LETMD1, LPAR5, ENPP3, SLFN11, STK31, OR5P3, ZMYND15, UCP1, UAP1L1, SCARA5, AREG, CALHM1, ZFP36, TSEN2, TGFBRAP1,
GPBAR1, MAL, CYB5A, APOC2, TNFSF8, MISP, POU3F3, RPS19, PLGLB1, PITX3, SLC35D4, PKNOX1, CNGB1, MYO7A, GRHL3, USB1, SMKR1, RYR3, WAC, TMEM213, CFAP184, MMP10, PTGIR, PDYN, TBC1D3L,
EPO, CIST1
